S-Adenosyl-L-methionine (disulfate tosylate)_SW 900
Homo sapiens, Harmonizome dataset Tahoe Therapeutics Tahoe 100M Perturbation Atlas

S-Adenosyl-L-methionine (disulfate tosylate) perturbation in SW 900 cell line (Tahoe Therapeutics)

Set type: drug perturbation
Association: gene-drug perturbation associations by differential expression of gene following drug perturbation
Measurement: gene expression by RNA-seq

Increased expression (100):
- VCL (vinculin)
- MYH9 (myosin heavy chain 9)
- NTN4 (netrin 4)
- HNRNPH1 (heterogeneous nuclear ribonucleoprotein H1)
- ZC3HAV1 (zinc finger CCCH-type containing, antiviral 1)
- SPRED2 (sprouty related EVH1 domain containing 2)
- HNRNPA2B1 (heterogeneous nuclear ribonucleoprotein A2/B1)
- FLNA (filamin A)
- HIF1A (hypoxia inducible factor 1 subunit alpha)
- TOP1 (DNA topoisomerase I)
- SEPTIN9 (septin 9)
- NRIP1 (nuclear receptor interacting protein 1)
- CORO1C (coronin 1C)
- HSP90AA1 (heat shock protein 90 alpha family class A member 1)
- PELO (pelota mRNA surveillance and ribosome rescue factor)
- MAP4K4 (mitogen-activated protein kinase kinase kinase kinase 4)
- SMAD3 (SMAD family member 3)
- WDR1 (WD repeat domain 1)
- PLEC (plectin)
- STAT1 (signal transducer and activator of transcription 1)
- B4GALT5 (beta-1,4-galactosyltransferase 5)
- PDLIM5 (PDZ and LIM domain 5)
- TUFT1 (tuftelin 1)
- PALLD (palladin, cytoskeletal associated protein)
- UBR5 (ubiquitin protein ligase E3 component n-recognin 5)
- RIGI (RNA sensor RIG-I)
- ACTN4 (actinin alpha 4)
- POLR2A (RNA polymerase II subunit A)
- DDX5 (DEAD-box helicase 5)
- NALF1 (NALCN channel auxiliary factor 1)
- RUNX1 (RUNX family transcription factor 1)
- WWTR1 (WW domain containing transcription regulator 1)
- USP12 (ubiquitin specific peptidase 12)
- FHL2 (four and a half LIM domains 2)
- NEDD4L (NEDD4 like E3 ubiquitin protein ligase)
- SLC4A7 (solute carrier family 4 member 7)
- DCBLD2 (discoidin, CUB and LCCL domain containing 2)
- INTS6 (integrator complex subunit 6)
- ACTR3 (actin related protein 3)
- PHC2 (polyhomeotic homolog 2)
- SPSB1 (splA/ryanodine receptor domain and SOCS box containing 1)
- BICD1 (BICD cargo adaptor 1)
- ATXN1 (ataxin 1)
- PARP14 (poly(ADP-ribose) polymerase family member 14)
- NPAS2 (neuronal PAS domain protein 2)
- SPRED1 (sprouty related EVH1 domain containing 1)
- DUSP16 (dual specificity phosphatase 16)
- RNF213 (ring finger protein 213)
- KIAA1217 (KIAA1217)
- IL6ST (interleukin 6 cytokine family signal transducer)
- TSC22D2 (TSC22 domain family member 2)
- ACTN1 (actinin alpha 1)
- NXN (nucleoredoxin)
- TJP1 (tight junction protein 1)
- HIVEP2 (HIVEP zinc finger 2)
- FAT1 (FAT atypical cadherin 1)
- MLPH (melanophilin)
- WDR26 (WD repeat domain 26)
- AGAP1 (ArfGAP with GTPase domain, ankyrin repeat and PH domain 1)
- SIPA1L1 (signal induced proliferation associated 1 like 1)
- NR3C1 (nuclear receptor subfamily 3 group C member 1)
- HSPA8 (heat shock protein family A (Hsp70) member 8)
- DYNC1H1 (dynein cytoplasmic 1 heavy chain 1)
- MYO10 (myosin X)
- TFPI (tissue factor pathway inhibitor)
- SHB (SH2 domain containing adaptor protein B)
- CPEB2 (cytoplasmic polyadenylation element binding protein 2)
- PALM2AKAP2 (PALM2 and AKAP2 fusion)
- RFFL (ring finger and FYVE like domain containing E3 ubiquitin protein ligase)
- AHNAK (AHNAK nucleoprotein)
- YAP1 (Yes1 associated transcriptional regulator)
- NFAT5 (nuclear factor of activated T cells 5)
- UBASH3B (ubiquitin associated and SH3 domain containing B)
- TUSC3 (tumor suppressor candidate 3)
- TRA2A (transformer 2 alpha homolog)
- LTBP1 (latent transforming growth factor beta binding protein 1)
- ANLN (anillin, actin binding protein)
- RALY (RALY heterogeneous nuclear ribonucleoprotein)
- AGO2 (argonaute RISC catalytic component 2)
- NPTN (neuroplastin)
- STK24 (serine/threonine kinase 24)
- MSN (moesin)
- SMURF2 (SMAD specific E3 ubiquitin protein ligase 2)
- ABI1 (abl interactor 1)
- PMEPA1 (prostate transmembrane protein, androgen induced 1)
- OGA (O-GlcNAcase)
- TRA2B (transformer 2 beta homolog)
- ATP2C1 (ATPase secretory pathway Ca2+ transporting 1)
- IFI44 (interferon induced protein 44)
- SDC2 (syndecan 2)
- SFPQ (splicing factor proline and glutamine rich)
- SEPTIN7 (septin 7)
- XPO1 (exportin 1)
- PITPNC1 (phosphatidylinositol transfer protein cytoplasmic 1)
- LRMDA (leucine rich melanocyte differentiation associated)
- JAG1 (jagged canonical Notch ligand 1)
- NCKAP1 (NCK associated protein 1)
- YBX3 (Y-box binding protein 3)
- CCNYL1 (cyclin Y like 1)
- KDM6A (lysine demethylase 6A)

Decreased expression (100):
FN1, PTGS2, CYP1B1, NRG1, HSP90B1, PTMA, P4HB, P4HA1, GAPDH, FTH1, HMGA2, NDRG1, MRPS6, RAI14, STC2, TXNIP, CANX, TMSB4X, TMSB10, PLIN2, ZFP36L1, PHLDA1, SQSTM1, HLA-B, ENO2,
GLIS3, ITGA1, S100A6, IFI27, VIM, FTL, TMEM165, EFNA5, RBPJ, CALR, ENO1, VEGFA, AKAP9, PKM, SFTPA2, TRIO, TPR, ATP1B1, B2M, SCD, LOC102724023, LMNA, SLC5A3, AKAP12, SEC31A,
HSPA5, LIMCH1, ZCCHC7, FOS, PLOD2, SOS1, GBE1, CD109, CXCL8, PDE4D, AHR, PDIA3, HILPDA, SYT1, ARHGAP35, TTC3, BIRC6, SOX4, LOC112694756, PGK1, TNS3, GLUL, HERC4, NAMPT, USP34,
ASH1L, GCC2, GNPDA1, NFATC2, RPS27, ZMYND8, ZBTB20, BNIP3, HMGA1, HLA-A, RFX2, RND3, MBD5, PRRC2C, SUCO, MYADM, SERPINE2, ACBD3, KCNMA1, RUNX2, HDGF, TPI1, GOLGA4, PDIA6, TFPI2
